CPC006 SW620 6H-cytosporone b-10.0
Homo sapiens, Enrichr library LINCS L1000 Chem Pert

Set type: genes differentially expressed after treatment with a drug or compound
Resource: https://clue.io/

Up-regulated or higher (82):
AASS ABCA6 ABCC5 AHCYL2 AKAP13 AKAP9 ARID4B ASRGL1 ATP5PO ATP6V0A1 ATRAID BCAR3 BTF3P11 CALY CCNB1 CCND1 CDK8 CEP76 COL4A3 CPD CTNNAL1 CXCR4 DECR2 DOCK6 DUSP6
EAPP EXT1 FASTKD5 FBLN1 FBXO9 H2BC8 HUS1 IGF1R IGHMBP2 IKZF1 IL15 IL16 IMPG1 INF2 ING1 IPO9 ITGB1BP1 KAZALD1 KCNJ12 KCNMA1 LHCGR LRPAP1 MAN2B1 MAP2K2 MEIS3P1
MRPS16 NBR1 NCR3 NEU2 PARD3 PIP PIP4K2A PLCE1 POLR1HASP PPFIBP2 PPIA PRPF4 PWP1 RBKS RGS10 STK38 TBC1D1 TBX10 TCEAL4 TICAM1 TIMP3 WSB1 ZNF329 ZNF839 ZNF84
ZNF93 ZNHIT1 ZNRF4 ZP2 ZRSR2 ZZEF1 ZZZ3

Down-regulated or lower (30):
- SEC61A2 (SEC61 translocon subunit alpha 2)
- DNAJC6 (DnaJ heat shock protein family (Hsp40) member C6)
- HCG4 (HLA complex group 4)
- CBFA2T2 (CBFA2/RUNX1 partner transcriptional co-repressor 2)
- NALF2 (NALCN channel auxiliary factor 2)
- PLEKHH3 (pleckstrin homology, MyTH4 and FERM domain containing H3)
- CEP97 (centrosomal protein 97)
- BTC (betacellulin)
- FGA (fibrinogen alpha chain)
- CDC14A (cell division cycle 14A)
- BCR (BCR activator of RhoGEF and GTPase)
- DKC1 (dyskerin pseudouridine synthase 1)
- CPS1-IT1 (CPS1 intronic transcript 1)
- DLG3 (discs large MAGUK scaffold protein 3)
- AQP1 (aquaporin 1 (Colton blood group))
- ATXN7L1 (ataxin 7 like 1)
- DRD1 (dopamine receptor D1)
- PGRMC1 (progesterone receptor membrane component 1)
- ABHD2 (abhydrolase domain containing 2, acylglycerol lipase)
- CBL (Cbl proto-oncogene)
- GATA3 (GATA binding protein 3)
- ASPH (aspartate beta-hydroxylase)
- NRG1 (neuregulin 1)
- HEG1 (heart development protein with EGF like domains 1)
- CDK16 (cyclin dependent kinase 16)
- GINS1 (GINS complex subunit 1)
- CLCN7 (Cl-/H+ antiporter 7)
- GOLPH3L (golgi phosphoprotein 3 like)
- GGA1 (golgi associated, gamma adaptin ear containing, ARF binding protein 1)
- MAPKAPK5-AS1 (MAPKAPK5 antisense RNA 1)
